# GSE119978,GSE180930 6 V 5 CISPLATIN HUMAN

Organism: Homo sapiens
Source: Enrichr library RummaGEO DrugPerturbations 2025
Set type: genes differentially expressed after treatment with a drug or compound
Resource: https://rummageo.com/

Up-regulated or higher (1475):
LAMA4, MMACHC, CAVIN3, SMURF1, ZNF486, POLD2, BRK1, COX4I1, ITGB6, RPL5, SLC12A8, CCT4, CTDSPL2, COXFA4, PRDX5, COX14, APRT, PTPRE, ZSCAN18, RPS16, NDUFC1, RCHY1, DGUOK, TSC22D1, SMUG1,
RPS10-NUDT3, CKB, ENOPH1, CLTB, RPP21, PDCD10, SUGP1, FKBP3, RPS7, CSAG1, DCAF11, EEF1B2, PPP2R1A, SLC16A7, RPL36A, LTAP1, DYNLL2, MAP2K1, MT1X, RPS14, LSM3, RAB11A, IMPDH2, SKA2, TMPRSS13,
TOMM22, CTSD, TCEA3, SLFN5, NDUFB3, UQCRH, PRKRIP1, FNBP1, OR2I1, RGL2, FXYD5, RNF212, TMEM167A, PRMT2IP, HMGN3, KHK, PCDH18, LRATD1, MZT2A, FAH, ANO1, TMCC3, ZNF701, LDHC, RPS2,
ACY1, IRF9, TCIM, ANXA3, SNU13, RHOD, APEH, PKIA, GJB3, LSR, ADAM8, MAP7D2, STS, B2M, AP2S1, SYK, RPA3, WNT9A, LRCH4, SATB1, SEMA3A, MDK, GNA15, EHD1, H2AZ1,
MICOS13, SLC2A1, GPR87, IL7R, RPS19, S100A13, CCNE2, IGFBP6, ZNF3, NXF2, RPL37, MLF1, TRIM61, PPA2, SRMS, RIPK2, RSPH10B2, FBLN2, TATDN1, SELENOH, HSBP1, RARA, RPL18, CDKN2B, MYO19,
EXOSC5, WFDC2, LSM12, DENND2D, FBP1, PDXP, CDK2AP1, LY6E, CCDC69, VPS29, SCYL1, CD2BP2, TMEM123, UBE2V2, MYL12B, CCT2, SLAIN1, MAPKAPK3, DNAJC15, CD276, LMNA, HLA-C, NDUFA7, TWF2, SLC49A3,
RWDD4, RNASEH2C, GRPEL1, KARS1, MAGEA3, RASGEF1A, ETFRF1, EPS8, ST20-MTHFS, GTF2A2, SNRPG, AMPD3, FMR1NB, BARX2, CDC42, ZNF608, GALNT3, USP44, SKAP2, UCHL3, LGALS3, FRMD5, HACD4, LAMB3, PI4KB,
ANXA5, RPL35A, MICOS10, STARD10, LAMTOR1, EEF1AKMT4, CLDN4, SMIM24, MANBA, CDH15, ZNF695, NOL11, BMP2, CCAR2, CYSRT1, LSMEM2, GRB7, SSR4, SMAGP, SNRNP40, GCA, HLA-B, SHISA5, RHEB, PGK1,
TACSTD2, CDKN2A, TNNT1, CD274, KANSL2, ARL4D, RTKN, SEC11A, HDGF, ATP5ME, TMEM38B, POLR2F, CHMP4C, SMIM31, STOM, SRPX2, BANF1, CGNL1, CASP6, ZNF132, NFXL1, ARPP19, AP2M1, CCNB1IP1, NAPRT,
POLR2H, RPL8, ATP5PO, POLR1H, COA5, SORT1, TMEM258, SYT1, ERP29, OST4, UBE2J2, TMBIM6, DCXR, PPP1R1C, HOOK2, H3-3B, HNRNPC, CLDN3, SRP14, SNRPD2, NTN1, MT1E, C19orf33, NDUFB1, GNL1,
PCDH1, GADD45GIP1, NKX1-2, UBE2C, SMDT1, RBX1, COMMD5, SLPI, SPTBN1, RFC3, TLE3, SH3GLB2, WNT7A, TK1, POLR2E, PSMB8, APLP2, ATP5MF, RPS3, FASTKD4, CRABP2, MX2, PLPP6, NGRN, LPCAT2,
NDUFA6, DNAJC5, MTHFD2L, FYN, KRT19, RPS26, CENPX, ELOB, SOX2, TEX15, TIMCC, ZNRD2, YY1AP1, GINS2, FOSL1, SAMD9, RAPGEF3, C12orf57, KCNN4, APOE, IQCJ-SCHIP1, NMU, EIF5, MTBP, MRPS18C,
UBE2D3, IRF2, SLC37A2, PTRHD1, CDK16, C1orf52, APOL3, NDUFB4, RARG, BSPRY, SLC25A39, CSNK2B, H2AJ, EYA1, RACK1, SETD9, CYP2J2, CTU1, GSDMC, CCNI, ATRAID, CSK, SSBP3, NOTCH2NLR, UQCC3,
KLK10, NDUFB2, UGT8, S100A9, TYW2, SMIM22, TRAF1, ERGIC3, SUB1, CCDC18, CALM2, ELF3, CDH2, CLDN10, TOX4, EIF2S1, CAP1, CYTH2, C8orf76, TRAF4, CHMP1A, ENO1, GAGE12J, SRP72, CAB39,
MYH9, WLS, MED30, MMP12, FAM3C, PARK7, LAD1, RFC2, MYL12A, BBLN, KYAT3, PROM2, SIPA1, ROGDI, CKS1B, CXXC5, DDOST, FBXW5, SRD5A3, UBE2D2, MINDY1, GFER, CIBAR1, ERP27, TMEM25,
TRAPPC4, GRHL2, ERC2, GTF3A, TNFRSF12A, PPP6C, PPY, METRNL, CENPU, PRPF38A, TNFRSF18, DNAJC19, C1orf116, EFNB2, RNF181, PIH1D1, OCIAD1, LAMC2, BMP6, RAB7A, UBB, ZNF676, VKORC1, DNPEP, AKT1,
CPNE3, GNG10, CYP2E1, HMGB2, AP1B1, ATP5PB, SVIP, NDUFA13, PSMB1, MYO6, ZMIZ2, NPC2, TPM3, PPP1R14B, HDX, NTMT1, ST3GAL4, PRMT6, ZNF706, C19orf53, PIGP, RPL38, RTKN2, CRISPLD1, UNC93B1,
FAM161B, COMMD6, HNMT, NUDT12, FERMT1, KDM3A, CARMIL2, PPP1R13B, GPX4, SUMO2, PPP1R3G, SAP18, MAPRE2, BDH2, HPSE, EMD, POLE3, MEAF6, HYAL2, PPL, POLR2G, SDC2, NXT1, TREM1, FKBP2,
POLR1D, PRMT1, RPL11, SLC25A5, EMC8, MRFAP1L1, DUSP10, PAGE5, EDNRA, ATOX1, PSMB9, BOLA2B, COA1, AIM2, MRPS15, CIDEB, RPS5, ING3, SLC2A4RG, RALGPS2, CHURC1-FNTB, ZNF22, TTLL11, ATL1, WDR3,
ADIRF, TEX30, RPS19BP1, TTC9, SPANXA2, FGF13, EHD4, NEDD8, TIGD7, S100A10, CTNNA1, RPSA, CCDC175, IRAK1, ICAM3, MRPL13, PPDPF, DMKN, PSMB4, GTF2E2, ZBTB7B, TMPRSS11E, SHPK, KDF1, MRPL1,
MRPL3, NUDT21, GSTP1, SNRPF, ISG20L2, MRPL11, HRNR, ATF3, SEM1, GNG5, SURF1, SBK1, UQCR11, SLBP, SPTLC3, KIAA2013, SDC1, PARP9, IRF6, HSD11B1L, LAMTOR3, PLAAT4, TADA3, OSER1, MED28,
PEF1, BDH1, HDAC5, CDC42BPG, SEMA7A, RPL39L, CDC42EP3, IKZF2, OTULINL, SYCE1, HADH, UBXN11, HSF1, DLGAP3, NIFK, NDUFAF3, SLIRP, SLFN13, DSCC1, SH3GLB1, VPS28, RPS8, ENY2, CDK2AP2, OGFRL1,
PRR29, SERF2, AIG1, ZMYM2, PPP1R2, BRME1, S100A6, ANAPC10, CEBPD, SEC61G, FAM89B, SYCP2, RILPL2, CAV1, PAM16, POLR2J, RNF138, MRPL41, RAD51AP1, PARP8, SARNP, EIF3I, IFI44L, RAP1A, A2ML1,
DUSP6, MAGEA2B, IFI27L2, BCAR1, CFAP20DC, PPIC, TIFA, TSPAN2, TOMM5, LSM7, BUB3, GPR158, NR2F1, AGBL5, UBL5, BNIP3L, ZIK1, SPCS1, FAM133A, TRIM55, GLO1, PFDN6, SYTL2, BRIX1, TSPAN5,
NDUFA2, ARRDC4, CASP4, GNAI2, SDAD1, KLF2, TMSB4X, SURF2, PCSK1N, LSM2, SYCE1L, PRRG2, ELOA, TMEM79, NUP93, SLC37A4, MYCBP, CHCHD7, OCIAD2, DNAAF6, ACD, TRIOBP, CAPZA1, RHOC, SLITRK6,
ENSA, PRDX2, FOXK2, USP11, HMGA1, VSIG2, LGALS1, MRPL9, CSNK1G2, LYPD3, DHRS2, TSTD1, ZNF718, PCBP2, SYCE2, SLC39A4, LAPTM4B, ILF2, ACP5, RHOA, SIVA1, RPS20, NSD2, PSME1, DPM3,
COA4, RINL, TRIQK, RPS27A, AIF1L, NIPAL1, LRRC41, RBIS, POLR2K, ATAD3B, UFM1, CEP57, GCC1, DCTD, NDUFS5, PSME2, SELENOP, EHMT2, LSM8, LYAR, XAGE1A, CFH, IRF1, TRAPPC6A, SLC1A1,
TIMM8B, VEGFA, TMEM14B, RPS21, TMA7, TWSG1, RPL23A, CDS2, DSC3, CKLF, NFATC4, CDK9, EMC2, CBX8, SEMA4B, SYT10, RPS11, GTF2B, TRMT112, PDGFC, ELL2, EIF3H, VAMP4, CMTM7, BLOC1S4,
CIAO2B, RNF223, KCNMB4, NDUFB9, LIMK2, MRPS24, PTK7, UNC13D, GLUL, ARHGEF19, ADGRF1, MYL6, TMC6, RALA, CADPS, RLIG1, EPS8L1, ELAPOR2, ZNF85, SLC19A1, FURIN, GBP1, ZNF593OS, EEF1E1, MAL2,
DNLZ, ANKRD22, PPP1R11, GPANK1, PQBP1, ARHGEF35, RPL34, FLOT1, PHLDA1, BST2, WIPI2, RUVBL2, TAF12, MRPL20, COPS2, TMEM154, RPL4, RPS3A, MRPL14, HMGN2, MEST, ARPC5L, TMEM156, RAB17, TP53RK,
TLR4, RPL36, PDLIM7, ANTXR2, MNMIP1, G0S2, CARM1, SEC14L1, ARHGEF5, PEX6, AFAP1, STAP2, RPF1, SERTAD1, SMC1B, VCX, NR1H2, MRPL58, CNKSR1, COX7A2, BTF3L4, EPN3, KRT7, TMSB10, ZNF556,
TSPAN1, SEH1L, H4C15, TRAFD1, MAD2L1, TUSC2, JTB, HIKESHI, MMP13, DPF2, MXD3, PNPLA4, C11orf52, YWHAZ, DRC10, PCGF3, DYNLRB1, CLSTN1, ABT1, IFI16, SCAND1, PIM3, DCPS, CTHRC1, GBA3,
HLA-A, PGAM4, AUP1, UBE2L6, ATP6V1F, MECOM, CDCP1, ZDHHC3, CMC2, NUDCD1, TRAPPC3, S100P, GAGE1, MRPL53, APOBEC3B, RPL32, SNX1, NDUFS6, C1orf56, NDUFA11, DNALI1, JUP, DNAJC8, IFIT2, FMO3,
ZRANB2, TMEM265, PFDN4, RPL9, SELENOK, EIF4EBP1, MRPL21, EIF2B2, ELOC, DYNLT3, VWA1, PPP2R5C, GUK1, NME3, EPCAM, RPL12, RAB38, PDLIM4, DDX43, BAIAP2L1, RNF114, RPL30, POLR1B, ERG28, LGALS3BP,
SS18L2, ERVK3-1, EPHA4, GTSF1, KDELR2, PEA15, ASL, HSPBP1, ESRP1, USP33, TMA16, RPS12, ARPC1B, ATP5PF, ARHGDIB, TRIM25, HDAC9, NME2, GALNT6, RPS13, FXYD3, TPD52L2, EXOC7, BLOC1S1, YIF1B,
KCMF1, CCDC171, PSMA6, S100A2, EIF2B4, ZNF649, MRPS21, POLE4, PPP5C, MRPS6, ALDH1A3, HPCA, HMGB1, DGAT1, MDFI, RSL24D1, PCYT2, MT1F, RAD54B, ELAVL2, GASK1A, CITED2, UBA6, RGS12, LOC102724023,
ERCC2, RPL29, HS3ST1, SPANXB1, VPS72, SHOC1, MOB4, SBF1, TOMM34, ZFAND1, MZT2B, NXF2B, NCLN, NUDT22, PTTG1IP, GSTT1, NKX2-1, FCHSD1, PTK6, EPSTI1, ENPP5, RPL27, COX16, LLGL2, RPL39,
KLHL13, MUTYH, CD163L1, VPS51, SPTSSA, SERPINB5, LAMTOR4, VCF1, SH3BGRL3, SLC51A, PMAIP1, SSBP2, RBM8A, CASP3, B4GALT3, SF3B6, FAHD2A, FAM174C, B3GALNT1, RUSC1, LY6K, COPS9, TIPRL, DVL3, GOLGA7B,
SMIM30, PML, CDIP1, C21orf91, IFI27L1, ST6GALNAC5, HTRA2, HYPK, PPFIA3, FAM162A, POLG2, NPRL2, IPO5, PHLDA2, ZNF117, TIMP2, HINT1, MAP1LC3B, RAD9A, BTC, TJP2, RPS15, ISY1-RAB43, UQCRC1, CLIC1,
CLDN7, JAG2, FRMD6, ZNF334, TMEM106C, PUF60, NDUFC2, ADH5, FBXO41, CETN3, NES, SHROOM3, RADX, TRAPPC2L, HSPE1, ISCA2, RPL35, TC2N, MRPS14, ARPC3, RPL19, RPL26, CISD2, TMED1, SMURF2,
DHCR24, DARS1, MCM7, GAGE12F, DNAJA4, HIGD1A, PSMG4, POLR3C, NKX2-8, SLAMF7, EEF1AKMT1, SPAG4, GCSH, DNAJC17, PARP10, RPS15A, CWC15, UBE2E3, NDUFB7, GCNT1, RAD21, NHERF2, CTXN1, BANP, FAU,
TINAGL1, RGS3, PCDHGA2, COX8A, FSIP2, CDA, PAEP, ZNF511, COX7B2, MCTP2, SRPRB, SMIM10, IFIT1, PPCDC, TXNIP, SACK1A, SLC5A10, CHPF, LOC112694756, UQCC2, TAGLN2, SPCS3, NDUFB11, EVA1A, STK17B,
TRAF7, CIB1, NPBWR1, ZNF451, CDC20, RPS9, COL6A1, KRT4, FBXO32, ZFYVE19, KRTCAP3, SLC44A3, LRRCC1, CUTA, RPS27, DTNA, MEA1, STAMBP, PPP1R35, PTPMT1, COMT, STX18, IFI44, CDCA4, FOXR2,
ITM2C, NOSIP, RALY, SMARCA4, UQCRQ, CNRIP1, PTS, MRPS33, PRKAR2B, TSPO, HLA-E, POLR3K, TMEM53, ATP5MK, HMOX2, MED21, PSMB5, UBE2K, CTNNBIP1, KRT78, MECP2, IFT25, DBNDD2, FAM110A, PGM2,
PSMB3, GPT2, SERPINH1, CCT7, DCTPP1, METTL23, MRPL52, ATOSA, CD63, PKM, DRAP1, CAPN8, STAC, MT2A, UBE2S, MERTK, H2BC11, TMEM59, CST3, MTAP, RAN, FGFBP1, BCL7C, PLEKHG3, RPL15,
VSIG1, TMEM9, CLNS1A, MRPS18A, CALN1, BOLA2-SMG1P6, NDUFAF8, DCUN1D5, PSMB7, UQCR10, PRPF38B, NDUFAB1, COPZ1, RPS25, UBD, SAMD9L, MKNK2, NT5DC4, ZNF584, DBI, ANAPC11, NUP85, TNNC1, CAMK2N1, CXorf38,
GPN1, PSPC1, NOTCH2NLC, ZNF544, FMC1-LUC7L2, FMNL3, MAB21L4, SH3BP2, NDRG1, DCX, HILPDA, ATP5MG, TM7SF2, MZT1, SPTBN2, ENTPD3, TMSB4Y, GEMIN6, SMN1, RPL28, MPZL2, RPL17-C18orf32, SESN3, KLK6, RNASEH2A,
MCUB, MAGEA12, FBXL13, ARLN, ZNF677, SPOUT1, TGFA, MBNL3, RPLP1, COX7A2L, SCAF1, RPS29, SNX21, MTURN, LRG1, STT3A, PLAT, ISG15, CDC42EP1, SUPT4H1, VEGFB, ZNF232, COX5B, SNRNP27, RPLP0,
IFRD1, CORO1B, CSAG2, PRODH, MBOAT2, TMEM126B, OLA1, SH3BGRL2, RRAD, MRPL47, DNTTIP1, TUBA1A, SMARCD2, MAOA, SPINK5, GIPC1, HNRNPLL, MPP3, SNAPIN, CYP2C9, NOP10, COPS8, GRAMD2B, PCDH20, JPH1,
ATP5F1E, LMAN2, COX6B2, RPL7A, RPL41, NMNAT2, MAGEA8, RMDN1, NUDT14, ROMO1, CAV2, LMNTD2, RPS18, PAG1, MAGEA6, MEF2C, CDK4, RPL22, P2RY2, CRYBG1, WDR73, NDUFS8, HOOK1, RNASE7, NFKBIA,
RPS17, EIF3K, SDR16C5, COX7C, ARPC2, WDR74, SPINT1, RAB5IF, ACTR3C, ST14, GRB2, MRPL37, PLRG1, KLC3, WNT10A, SP140, RPL14, RHOF, LYPD1, CNIH4, HTR2C, CRIP2, WDR45B, GNB2, SIN3B,
TXNDC17, SYNGR2, OXCT1, TNFAIP8L2-SCNM1, NCAPG, LMO7, ZNF185, OR56A3, IDO1, TMPRSS4, H2AZ2, SRP68, FUT8, HMGA2, TPI1, ARHGAP29, SEC14L2, CSTB, CDC50B, ZNF528, DYNC2I2, SNRPC, DCAF13, EFHD2, ATP6V1G1,
STOML2, GLIPR1, ADAM28, SLC50A1, CHEK2, STING1, NICOL1, UBALD2, DAPP1, KHDRBS3, ATAD3A, LYPLA1, SMIM26, ZNF625, MED8, F11R, UQCC5, CORO1A, PPIL3, PRIM1, C8orf33, TRIB2, SNRPN, SPATS2L, APOL6,
FOXD1, GID8, MOB1A, ZNF121, TMEM125, NAA38, MOXD1, UQCRB, NDUFA3, COPS3, ZNF814, MYL9, LSM6, SSBP1, SDC4, FSCN3, HSCB, COPE, TRMT2A, ATP5PD, CARD16, SNAI2, FAM13A, CEP76, AK2,
MTCH1, GPC4, NRAS, MAEL, ADAM15, IQCF1, AP1S2, AURKAIP1, EFEMP1, ARL14EPL, SUPT16H, PKN1, MXD1, SDSL, QSOX1, NELFE, FMO5, ANGPT1, TNNI3, ARMC10, UXT, SPRY1, LTBP3, SERF1B, MRPS18B,
IFI27, NELFA, CHTOP, SYT7, OVOL2, HSPB1, CRACR2B, FHIP1A, CFAP68, SKA3, ABLIM3, RAB25, BNIP3, TRAPPC5, NFKBIL1, IFITM3, OR51B5, RAC2, UPP1, NECTIN4, UBC, EPHA1, STMN1, ADD3, ZBTB17,
ENPP4, OVOL1, DUT, HMGN1, HYI, TMEM141, EMP1, EMC9, EXOSC4, MAPK13, REEP5, MARCHF9, S100A11, GPN2, C11orf98, LRRC8A, MRTO4, DNM3, ETS1, COX6A1, CSNK1D, MVK, ABO, GPX1, HEY1,
RPL7, SDR42E1, ADORA2B, SP140L, ATAD2, DLX3, BCR, MRPL57, SLFN12, CDK5, FSCN1, SLC44A2, RYBP, SSR2, ATP5IF1, SYVN1, NDFIP2, MYZAP, DYNLL1, TMEM87A, MYL6B, SYNC, SRD5A1, OXR1, INPP4B,
EGFL7, ACP6, ATP5MJ, ZBED11, DGCR6L, PCDHGA12, CCN3, WDR1, ZC4H2, RPL21, RPL37A, LPCAT4, CD40, BAD, PRTFDC1, SECTM1, EVPL, RPSA2, SCEL, CHCHD2, PPARD, IFITM10, NIBAN2, CCNG2, ATP6V0B

Down-regulated or lower (1472):
A1BG, A1CF, AARS1, AARSD1, AASS, ABCA3, ABCC1, ABCC2, ABCC3, ABCG2, ABHD4, ABTB3, ACAA2, ACADSB, ACBD3, ACCS, ACER3, ACLY, ACVR2B, ADA, ADAM10, ADAM17, ADAM23, ADAMTS4, ADD2,
ADGRG6, ADGRL2, ADNP, ADPRHL1, AFMID, AGAP6, AGMAT, AGPAT5, AHCTF1, AHI1, AHSA1, AIFM2, AK5, AKAP7, AKR1B1, AKR1B10, AKR1C1, AKR1C2, AKR1C3, AKT3, ALDH1A1, ALDH1B1, ALDH2, ALDH3A1, ALDH3A2,
ALDH3B1, ALDH5A1, ALDH7A1, ALG11, ALG14, ALPK2, AMFR, AMOTL2, ANAPC16, ANGEL2, ANKH, ANKHD1, ANKRD11, ANKRD13D, ANKRD18B, ANKRD33B, ANKS4B, ANXA6, ANXA8L1, AP1M1, AP1S3, AP2A2, AP3D1, AP5B1, APBA2,
APOBEC3D, APOH, APOL2, APOOL, AREG, ARFRP1, ARHGAP21, ARHGAP22, ARHGAP26, ARHGAP35, ARHGAP44, ARHGEF10, ARHGEF11, ARHGEF26, ARHGEF28, ARHGEF40, ARID3A, ARID4B, ARID5B, ARIH1, ARK2C, ARL14EP, ARL17B, ARL4C, ARPIN-AP3S2,
ARSA, ARSL, ARV1, AS3MT, ASAP1, ASNS, ASPH, ASPM, ASRGL1, ATAD3C, ATF6, ATP10A, ATP1B3, ATP5F1A, ATP6V1E2, ATP8B3, ATRN, ATRX, ATXN7L1, AVL9, AXL, B3GALNT2, B3GAT2, B4GALNT1, B4GALT1,
B4GALT5, B4GALT6, BABAM2, BACE2, BACH2, BAIAP2L2, BAMBI, BASP1, BAX, BAZ1B, BCL11B, BCL2, BCL2L15, BCL6, BCO1, BEND7, BEX3, BICC1, BIRC3, BLMH, BLOC1S3, BMAL2, BMERB1, BMP7, BMPR1A,
BMPR1B, BMPR2, BPNT1, BRSK2, BRWD1, BTBD9, BTN3A1, C10orf67, C10orf90, C12orf75, C14orf132, C1orf115, C1S, C2orf15, C3, C5, C5AR1, C6orf132, CA12, CA2, CA8, CABLES1, CABP4, CACNA1A, CACNA1D,
CACNG5, CALD1, CAMK2B, CANX, CARD8, CARMIL1, CARNMT1, CARS1, CASP2, CATSPERG, CAVIN1, CBX1, CCAR1, CCBE1, CCDC146, CCDC170, CCDC190, CCDC198, CCDC34, CCDC88A, CCDC91, CCN5, CCND3, CCPG1, CCR6,
CD226, CD38, CD82, CD84, CD99L2, CDC42BPA, CDC42BPB, CDC42SE1, CDH17, CDH19, CDH6, CDIN1, CDK13, CDK5RAP2, CDKL1, CDX2, CEACAM6, CEMIP2, CENPE, CENPF, CEP290, CEP55, CEP63, CES2, CFAP251,
CHAF1A, CHD1L, CHDH, CHLSN, CHML, CHN1, CHORDC1, CHRFAM7A, CHST11, CHST12, CHST6, CHSY1, CIMAP1B, CKAP4, CLDN1, CLDN2, CLIP1, CLK3, CLMP, CLSPN, CLU, CLVS1, CLYBL, CMIP, CNNM1,
CNNM2, CNOT2, CNOT7, CNOT9, CNTN1, COG7, COL18A1, COL27A1, COL4A1, COL4A2, COL5A2, COL6A3, COL7A1, COLGALT1, COPB1, CORIN, CORO1C, COX15, CPEB4, CPLX2, CPPED1, CPVL, CRB1, CREB3L2, CREM,
CRIM1, CRK, CRTAP, CSF1, CSF2RA, CSGALNACT1, CSNK2A2, CSRP1, CSTA, CTIF, CTNNB1, CTSK, CTSL, CXCL5, CXXC1, CYFIP1, CYFIP2, CYP20A1, CYP24A1, CYP4F11, CYP4F3, CYP4V2, DAAM1, DARS2, DBN1,
DCBLD2, DCDC2, DCLRE1C, DCP1A, DDB1, DDB2, DDC, DDIT4, DDX3Y, DEGS2, DENND4C, DENND5B, DGKG, DHFR2, DHRS3, DHRSX, DHX33, DIO2, DIPK1B, DLX6, DMAC2L, DNAJC22, DNAJC3, DNAJC7, DNASE1L3,
DNM1, DNMT3A, DOCK1, DOCK10, DPPA4, DPY19L1, DR1, DSEL, DST, DSTYK, DTD2, DUSP12, DUSP16, DYNC1H1, DYRK4, DZIP1, E2F8, ECM1, EDA2R, EDARADD, EDN1, EEF2K, EFCAB11, EFNA2, EFNA5,
EGFR, EGLN1, EIF3A, EIF4E3, EIF4G3, EIF5B, ELOVL2, ELP2, EML1, EML5, EML6, EMP2, ENAH, ENPP1, EP300, EPAS1, EPB41L2, EPCIP, EPDR1, EPHB2, EPRS1, ERC1, EREG, ERGIC1, ERICH1,
ERICH5, ESAM, ESF1, ETNK1, ETV6, EVA1C, EVC, EVL, EXOC3L2, EXOSC6, F2R, F2RL1, F2RL2, FAM107A, FAM110D, FAM114A1, FAM124A, FAM171A1, FAM171B, FAM184B, FAM20B, FAM234B, FAM241A, FAM81A, FAM89A,
FANCD2, FAT1, FBLN1, FBXL18, FBXL20, FBXO17, FBXO30, FECH, FEM1C, FFAR2, FFAR4, FGF12, FGF13, FGF23, FGFR1, FITM2, FJX1, FKBP11, FKBP14, FLCN, FLRT2, FLVCR1, FMN2, FMNL1, FNDC3B,
FOXC2, FOXD2, FOXL2, FOXQ1, FRA10AC1, FRAS1, FRMD3, FRMD4A, FRMD8, FSTL1, FSTL4, FTL, FUCA2, FXYD2, FYB1, FZD5, FZD8, GABRA5, GABRB3, GAL3ST1, GALNT1, GALNT10, GALNT15, GALNT2, GAN,
GAREM2, GARIN1A, GARS1, GATA3, GATAD1, GATD1, GCLC, GCLM, GCM1, GCNT3, GDAP2, GDE1, GDPD1, GFOD1, GGT1, GJA1, GJD2, GJD3, GK5, GLI2, GLIS3, GLS2, GNAI1, GNAQ, GNG11,
GNG4, GNL3L, GOLGA4, GOLGA8A, GOLGA8B, GOLIM4, GOLM2, GOPC, GPALPP1, GPATCH8, GPC6, GPLD1, GPM6B, GPR27, GPR35, GPR75-ASB3, GPR83, GPR85, GPRIN2, GPRIN3, GPX2, GRAMD1B, GRB14, GREM1, GRIK5,
GRIP2, GRK3, GSPT1, GSPT2, GSR, GSTO2, GTF2E1, GTF2H2C, GTF3C5, GTSE1, GVQW3, GXYLT1, H4C15, HACD2, HAPSTR1, HAVCR1, HDAC4, HDGFL3, HDHD3, HECW1, HECW2, HERC2, HERC4, HEXIM1, HFE,
HGD, HGSNAT, HHIPL2, HIF3A, HJURP, HKDC1, HLCS, HMGB3, HNF1A, HNF1B, HNRNPA2B1, HNRNPA3, HNRNPU, HOMER2, HOOK3, HOXA1, HOXA10, HOXA13, HOXA3, HOXA4, HOXA5, HOXB3, HOXB6, HOXB7, HOXB8,
HOXB9, HOXC8, HOXC9, HOXD10, HOXD8, HPGD, HSP90B1, HSPA12A, HSPA5, HSPA9, HTATIP2, HVCN1, HYCC2, IARS2, IBA57, IBTK, ICA1, ID2, IDE, IFT54, IFT74, IFT80, IGF2BP1, IGF2R, IGFBP3,
IGFBP4, IGFBPL1, IGHMBP2, IKBIP, IL1R1, IL1R2, IL1RAPL1, INA, INMT, INPP5B, INSL4, INSR, INTS3, INTS6, IQCE, IQGAP2, IQGAP3, IQSEC1, IRF2BPL, IRX2, ITFG1, ITGAE, ITGB1, ITPK1, ITPR2,
IWS1, JAKMIP3, JDP2, KANK1, KANK4, KANTR, KAT6A, KAT6B, KAT7, KATNAL2, KBTBD11, KBTBD6, KCNJ6, KCNK3, KCNMA1, KCNMB1, KCTD15, KCTD3, KDM5A, KIAA0319, KIAA0408, KIAA0586, KIAA0825, KIAA0930, KIAA1549L,
KIF11, KIF13A, KIF14, KIF16B, KIF18B, KIF1B, KIF20B, KIF21A, KIF26A, KIF3B, KIF3C, KIF5B, KIRREL1, KLB, KLHL7, KMO, KPNB1, KRIT1, KRT81, KRT85, KRTAP5-4, KYNU, LACTB, LAMC3, LARGE1,
LARP1, LASP1, LATS1, LBR, LCMT2, LCOR, LDB3, LDLRAD2, LDLRAD3, LETM1, LGALS12, LGR4, LGSN, LHFPL2, LHX2, LIAT1, LILRA5, LIMCH1, LIMD1, LIN28B, LIN52, LIN7A, LINGO1, LITAF, LIX1L,
LMF1, LMOD3, LMTK1, LMX1B, LNX1, LOC102724428, LONP2, LONRF1, LONRF2, LPAR4, LPCAT1, LPGAT1, LPIN1, LPIN3, LPP, LRP2, LRP3, LRP6, LRP8, LRRC14, LRRC27, LRRC37A3, LRRC4C, LRRC69, LRRC7,
LRRC74B, LRRFIP1, LRRK1, LRRK2, LYPD4, LYRM1, LYRM2, MACC1, MACROH2A2, MAFF, MAGI2, MAP1B, MAP3K14, MAP3K21, MAP7, MAPKBP1, MARCHF6, MARCHF8, MAST4, MATN2, MAVS, MDM2, MDM4, MDN1, MEGF8,
MEGF9, MEIS1, MEMO1, METTL16, METTL8, MFHAS1, MFN1, MGA, MGAT5, MGST1, MIA3, MICU3, MID1IP1, MIDEAS, MIXL1, MKI67, MLLT11, MMAB, MMP1, MMP2, MMP24, MMP24OS, MNX1, MOGAT3, MORC4,
MPG, MPL, MPV17L, MREG, MRNIP, MRPS23, MS4A10, MS4A2, MSI1, MSR1, MSRB3, MSX2, MTA2, MTARC2, MTCL1, MTCL3, MTG1, MTR, MTUS1, MUC13, MUC5AC, MUC5B, MUSK, MYADM, MYH10,
MYO15A, MYO15B, MYO3B, MYOF, MYRF, NAALADL2, NABP1, NAP1L1, NAP1L2, NAP1L4, NAT8, NAV1, NCK2, NCKAP5, NCOA1, NCOA7, NDUFV3, NEDD9, NEFL, NEK10, NEK8, NEK9, NEO1, NF2, NFAT5,
NFIA, NFIB, NFILZ, NFIX, NFKB2, NHLRC1, NIBAN1, NICN1, NID1, NINL, NIPA1, NIPSNAP2, NIT2, NKD2, NKX3-1, NKX6-2, NLGN4Y, NLN, NLRP2, NMT2, NNMT, NOCT, NOG, NOL4L, NOL9,
NOM1, NOP56, NOP58, NOSTRIN, NOX4, NPAS2, NPHP3, NPIPA3, NPM1, NQO1, NR0B1, NRCAM, NRG1, NRP1, NSRP1, NSUN3, NT5C1A, NT5DC3, NTNG2, NTS, NUAK1, NUAK2, NUBPL, NUCB2, NUDT19,
NUPR1, NXPE3, OAF, OFD1, OLFM1, OLFML3, OMD, OPHN1, OPN3, OPRD1, OPRM1, OR1I1, OR2C3, OSTM1, OXA1L, P2RY6, PAFAH1B2, PALD1, PALLD, PAN3, PANX2, PAPPA, PAPSS2, PAQR5, PAQR7,
PARD3, PARD6B, PARVA, PARVB, PATJ, PAX7, PAX8, PBX1, PCDH17, PCDH9, PCDHA5, PCDHA6, PCDHB11, PCDHB16, PCGF5, PCM1, PCNX2, PCOLCE2, PCSK6, PCYOX1, PDE10A, PDE11A, PDE12, PDE1C, PDE3A,
PDE3B, PDE4B, PDE4D, PDE7B, PDF, PDGFD, PDGFRL, PDLIM5, PDSS2, PDZD8, PER2, PFAS, PFKFB3, PFKP, PGAP4, PHACTR1, PHACTR3, PHF14, PHGDH, PHLDB2, PHYH, PIAS2, PIGB, PIGX, PIR,
PKIG, PLAA, PLAG1, PLAGL1, PLBD2, PLCB1, PLCB4, PLCE1, PLCXD1, PLEKHH2, PLOD1, PLOD2, PLPP3, PLXNA2, PM20D1, PM20D2, PMEPA1, PMF1-BGLAP, PNISR, PNMA8C, PODNL1, POF1B, POLR1B, POLR1D, POLR3G,
PON2, POPDC3, POTEF, PPARG, PPARGC1A, PPFIBP2, PPIL6, PPM1K, PPM1N, PPP1R15B, PPP2R2C, PPP2R3B, PPP3CA, PPP3CB, PPP4R3A, PRAME, PRCP, PRELID2, PREX1, PRKCQ, PRKD2, PRKX, PRNP, PRORP, PROS1,
PROSER3, PRRC2C, PRXL2A, PRXL2C, PSAT1, PSEN1, PSEN2, PSG2, PSMD1, PSMD7, PSPH, PSPN, PTGFRN, PTGIR, PTGIS, PTGR1, PTGR3, PTP4A1, PTPN14, PTPN21, PTPRG, PTPRM, PTPRS, PXMP2, PXYLP1,
PYCR3, PYGO1, PYROXD1, QKI, QPCT, QSER1, QTMAN, R3HDM2, RAB11FIP1, RAB11FIP2, RAB11FIP3, RAB21, RAB3GAP1, RABL6, RAD51D, RANBP2, RAPGEF4, RASGEF1B, RASL11A, RASSF10, RASSF2, RASSF6, RASSF9, RBBP6, RBFOX3,
RBM15, RBM20, RBM24, RBM3, RBM43, RBM6, RBMS1, RBPMS2, RC3H1, RCAN2, RCN1, RDX, RECQL, RELL1, RERG, REX1BD, RGPD6, RGS16, RGS17, RHD, RHOBTB1, RHOQ, RHOXF2, RHPN2, RIC3,
RIMKLB, RIN2, RIPOR2, RNASE3, RNASE4, RNF122, RNF152, RNF168, RNF213, RNF215, RNF24, RNF43, RNF7, RO60, ROCK1, ROCK2, ROS1, RPGRIP1, RPL27A, RPS27L, RPS6KA5, RPS6KA6, RRBP1, RRP15, RSKR,
RSPO3, RSRC1, RTL10, RTL5, RTN4, RTN4IP1, RTN4RL2, RUBCNL, RUFY2, RUNX3, RYR3, SALL4, SAMD12, SAMD15, SAMD3, SAMD5, SCAF8, SCAI, SCARA3, SCARB1, SCG2, SCIN, SCLY, SCML2, SCN7A,
SCN8A, SCN9A, SCRG1, SCYL3, SDC3, SEC23IP, SEC62, SEC63, SEL1L3, SEMA3C, SENP2, SENP6, SEPTIN10, SEPTIN5, SERAC1, SERPINE1, SERPING1, SETD7, SFMBT2, SFRP1, SFRP4, SFTPA2, SFXN2, SFXN3, SGK3,
SGO1, SGPL1, SH2D3A, SH3BP5, SHANK1, SHANK2, SHCBP1, SHH, SHISA2, SHTN1, SIM2, SIMC1, SIRPA, SIX3, SKIDA1, SLC10A4, SLC12A2, SLC15A1, SLC15A3, SLC16A1, SLC16A4, SLC16A6, SLC17A3, SLC17A8, SLC19A1,
SLC19A3, SLC1A4, SLC22A3, SLC23A1, SLC24A4, SLC25A16, SLC25A23, SLC25A45, SLC25A48, SLC26A2, SLC26A4, SLC30A1, SLC30A10, SLC30A7, SLC35A3, SLC35B4, SLC35E4, SLC35F1, SLC35F3, SLC35G1, SLC36A2, SLC38A10, SLC39A14, SLC43A2, SLC44A1,
SLC46A3, SLC48A1, SLC4A1, SLC4A5, SLC6A15, SLC6A6, SLC7A11, SLC7A5, SLC7A7, SLC7A8, SLC9A2, SLCO1B3, SLCO2B1, SLITRK2, SLK, SLX4IP, SMAD1, SMAD2, SMAD6, SMAD7, SMARCD3, SMC1A, SMC3, SMG1, SMIM44,
SMOC1, SMOX, SNTB2, SNX10, SNX24, SNX27, SOAT1, SOD2, SON, SOWAHC, SOX11, SOX12, SP100, SPAG9, SPART, SPATA17, SPATA4, SPATA6, SPATS2, SPECC1, SPG7, SPNS1, SPPL2A, SPX, SQSTM1,
SRC, SRCAP, SREK1, SRFBP1, SRGAP1, SRGAP2B, SRGN, SRRM1, SRXN1, SSH1, SSTR2, ST3GAL2, ST6GAL2, ST8SIA1, STAB1, STAG2, STK31, STK32B, STK4, STMP1, STRIP2, STRIT1, STRN3, STX2, STXBP3,
STXBP4, SULF2, SULT1A1, SULT1C4, SUMF2, SVEP1, SYCP2L, SYNE1, SYNGR1, SYNM, SYNPO, SYNPO2, SYT13, SYT6, TACC2, TAF15, TAF2, TAF3, TAFA5, TAMM41, TAPBP, TATDN3, TBC1D22A, TBC1D5, TBL1X,
TBX18, TBX3, TCAF1, TCEAL9, TCERG1, TCF25, TCF7, TCF7L2, TCTN3, TDO2, TDRD1, TDRD12, TEAD1, TENM3, TESC, TFAP2A, TFAP4, TFCP2L1, TFPI2, TGFB1, TGFBR2, TGM2, THAP5, THBD, THRB,
THSD4, THSD7A, TIGD5, TIMM22, TINAG, TLCD5, TLE1, TLN2, TLR6, TM4SF18, TM4SF20, TM4SF4, TM9SF3, TMBIM4, TMED4, TMEM106B, TMEM181, TMEM185B, TMEM236, TMEM245, TMEM268, TMEM269, TMEM33, TMEM37, TMEM92,
TMEM98, TMLHE, TNFRSF10B, TNFRSF25, TNPO1, TNRC6A, TNRC6B, TNS3, TNS4, TOP2B, TOR4A, TOX3, TP53, TPH1, TPM1, TPM2, TPR, TRAPPC9, TRIM16, TRIM33, TRIM41, TRIM59, TRIM72, TRIM9, TRIML2,
TRIO, TRIP11, TRNP1, TRPA1, TRPC3, TRPM4, TRPV1, TSNAX, TSPAN14, TSPAN33, TSPYL1, TTC17, TTC19, TTC3, TTC39B, TTC39C, TTC7B, TTL, TTLL10, TTPA, TUB, TUBA8, TULP4, TUNAR, TWIST1,
TXNDC5, TXNL1, TXNRD1, TYMS, TYSND1, UBASH3B, UBE2D4, UBL4A, UBXN2B, UCHL1, UGDH, UGT1A1, UGT1A10, UGT1A6, UGT1A9, ULBP3, UNC5D, UNKL, UPF2, UPK1B, UQCRC2, UQCRHL, URI1, USF1, USH1C,
USP42, USP47, USP7, USP8, VAPA, VASH2, VAX1, VCAN, VCP, VENTX, VGLL3, VHL, VIL1, VIM, VLDLR, VPS41, VPS53, VRK3, VSIG10, WIPF1, WIPF3, WNK1, WSCD1, WTAP, WWC1,
WWC3, XIAP, XPC, XXYLT1, YARS1, YY1, ZBED1, ZBED3, ZBTB20, ZBTB38, ZBTB7C, ZBTB8A, ZBTB8B, ZC3HAV1, ZEB1, ZFP36L1, ZFYVE9, ZMAT3, ZNF141, ZNF2, ZNF25, ZNF268, ZNF280B, ZNF281, ZNF316,
ZNF317, ZNF320, ZNF333, ZNF33A, ZNF37A, ZNF397, ZNF417, ZNF426, ZNF493, ZNF527, ZNF557, ZNF618, ZNF652, ZNF662, ZNF711, ZNF805, ZNF891, ZNFX1, ZNG1E, ZNG1F, ZPR1, ZYG11A

Study: GSE119978, GSE180930
